Organism: Homo sapiens
Source: Harmonizome dataset LINCS L1000 CMAP Signatures of Differentially Expressed Genes for Small Molecules
Set type: small molecule perturbation
Association: gene-small molecule associations by differential expression of gene following small molecule perturbation
Measurement: gene expression by L1000 assay

Increased expression (88):
- CASP7 (caspase 7)
- VEGFA (vascular endothelial growth factor A)
- FOS (Fos proto-oncogene, AP-1 transcription factor subunit)
- ZFP36 (ZFP36 zinc finger CCCH-type)
- PFKFB3 (6-phosphofructo-2-kinase/fructose-2,6-biphosphatase 3)
- PGK1 (phosphoglycerate kinase 1)
- MYC (MYC proto-oncogene, bHLH transcription factor)
- BTG1 (BTG anti-proliferation factor 1)
- HBEGF (heparin binding EGF like growth factor)
- CHI3L1 (chitinase 3 like 1)
- RGS4 (regulator of G protein signaling 4)
- RAB2A (RAB2A, member RAS oncogene family)
- SIK1 (salt inducible kinase 1)
- BTG2 (BTG anti-proliferation factor 2)
- ALDOC (aldolase, fructose-bisphosphate C)
- CDKN1A (cyclin dependent kinase inhibitor 1A)
- SLC2A1 (solute carrier family 2 member 1)
- DUSP5 (dual specificity phosphatase 5)
- EGR1 (early growth response 1)
- GSE1 (Gse1 coiled-coil protein)
- PDGFRA (platelet derived growth factor receptor alpha)
- IGFBP5 (insulin like growth factor binding protein 5)
- CD55 (CD55 molecule (Cromer blood group))
- MUC5B (mucin 5B, oligomeric mucus/gel-forming)
- NFIL3 (nuclear factor, interleukin 3 regulated)
- KLF10 (KLF transcription factor 10)
- NR4A2 (nuclear receptor subfamily 4 group A member 2)
- TXNIP (thioredoxin interacting protein)
- SLC2A3 (solute carrier family 2 member 3)
- SERTAD2 (SERTA domain containing 2)
- XBP1 (X-box binding protein 1)
- BNIP3 (BCL2 interacting protein 3)
- IGFBP3 (insulin like growth factor binding protein 3)
- 1060P11.3
- EGLN3 (egl-9 family hypoxia inducible factor 3)
- RNMT (RNA guanine-7 methyltransferase)
- G0S2 (G0/G1 switch 2)
- AK4 (adenylate kinase 4)
- CA1 (carbonic anhydrase 1)
- ETS1 (ETS proto-oncogene 1, transcription factor)
- ACKR3 (atypical chemokine receptor 3)
- INHBA (inhibin subunit beta A)
- PDK1 (pyruvate dehydrogenase kinase 1)
- ASNS (asparagine synthetase (glutamine-hydrolyzing))
- SFN (stratifin)
- EGR2 (early growth response 2)
- MTHFD2 (methylenetetrahydrofolate dehydrogenase (NADP+ dependent) 2, methenyltetrahydrofolate cyclohydrolase)
- P4HA2 (prolyl 4-hydroxylase subunit alpha 2)
- SELENBP1 (selenium binding protein 1)
- MT1M (metallothionein 1M)
- IER3 (immediate early response 3)
- TMEM45A (transmembrane protein 45A)
- TRIM22 (tripartite motif containing 22)
- DDIT4 (DNA damage inducible transcript 4)
- GSTA1 (glutathione S-transferase alpha 1)
- DEPP1 (DEPP autophagy regulator 1)
- JCHAIN (joining chain of multimeric IgA and IgM)
- DUSP1 (dual specificity phosphatase 1)
- NEFL (neurofilament light chain)
- ARHGEF2 (Rho/Rac guanine nucleotide exchange factor 2)
- MAFF (MAF bZIP transcription factor F)
- RAB20 (RAB20, member RAS oncogene family)
- STC2 (stanniocalcin 2)
- JUNB (JunB proto-oncogene, AP-1 transcription factor subunit)
- TNS1 (tensin 1)
- MAN1A1 (mannosidase alpha class 1A member 1)
- FGFR3 (fibroblast growth factor receptor 3)
- MMP12 (matrix metallopeptidase 12)
- F3 (coagulation factor III, tissue factor)
- GLRX (glutaredoxin)
- NR4A1 (nuclear receptor subfamily 4 group A member 1)
- ATF3 (activating transcription factor 3)
- CLDN4 (claudin 4)
- KLF4 (KLF transcription factor 4)
- GADD45A (growth arrest and DNA damage inducible alpha)
- BNIP3L (BCL2 interacting protein 3 like)
- CXCL8 (C-X-C motif chemokine ligand 8)
- PMAIP1 (phorbol-12-myristate-13-acetate-induced protein 1)
- RIOK3 (RIO kinase 3)
- TES (testin LIM domain protein)
- KLF6 (KLF transcription factor 6)
- P4HA1 (prolyl 4-hydroxylase subunit alpha 1)
- JUN (Jun proto-oncogene, AP-1 transcription factor subunit)
- ADM (adrenomedullin)
- KDM3A (lysine demethylase 3A)
- BHLHE40 (basic helix-loop-helix family member e40)
- TFF3 (trefoil factor 3)
- PLOD2 (procollagen-lysine,2-oxoglutarate 5-dioxygenase 2)

Decreased expression (33):
- KPNA2 (karyopherin subunit alpha 2)
- NETO2 (neuropilin and tolloid like 2)
- NUP62 (nucleoporin 62)
- HSPA1A (heat shock protein family A (Hsp70) member 1A)
- UBE2S (ubiquitin conjugating enzyme E2 S)
- PRR7 (proline rich 7, synaptic)
- ATP1B3 (ATPase Na+/K+ transporting subunit beta 3)
- ARL6IP5 (ARF like GTPase 6 interacting protein 5)
- HSPA8 (heat shock protein family A (Hsp70) member 8)
- KIF2C (kinesin family member 2C)
- CENPA (centromere protein A)
- CDC25B (cell division cycle 25B)
- WWTR1 (WW domain containing transcription regulator 1)
- GTSE1 (G2 and S-phase expressed 1)
- TRAPPC3 (trafficking protein particle complex subunit 3)
- KIF20A (kinesin family member 20A)
- H2BC5 (H2B clustered histone 5)
- TBC1D4 (TBC1 domain family member 4)
- PON2 (paraoxonase 2)
- EXOSC4 (exosome component 4)
- POLR2I (RNA polymerase II subunit I)
- PLK1 (polo like kinase 1)
- DLGAP5 (DLG associated protein 5)
- PTTG1 (PTTG1 regulator of sister chromatid separation, securin)
- PRSS23 (serine protease 23)
- TIPARP (TCDD inducible poly(ADP-ribose) polymerase)
- TOP2A (DNA topoisomerase II alpha)
- CD59 (CD59 molecule (CD59 blood group))
- ACTN1 (actinin alpha 1)
- ADGRA3 (adhesion G protein-coupled receptor A3)
- MID1 (midline 1)
- TRIM14 (tripartite motif containing 14)
- NFIB (nuclear factor I B)

Set: BRD-K61717269_-666_A375_6.0_h_10.0_um
